Set: CPC006 VCAP 6H-n-oxalylphenylalanine-160.0
Species: Homo sapiens
Database: Enrichr library LINCS L1000 Chem Pert
Set type: genes differentially expressed after treatment with a drug or compound
Resource: https://clue.io/

Up-regulated or higher (19):
- ATP6V0E1 (ATPase H+ transporting V0 subunit e1)
- CCDC144A (coiled-coil domain containing 144A)
- CYP39A1 (cytochrome P450 family 39 subfamily A member 1)
- CFAP68 (cilia and flagella associated protein 68)
- APOE (apolipoprotein E)
- PPFIBP2 (PPFIB scaffold protein 2)
- PWP1 (PWP1 homolog, endonuclein)
- ITIH4 (inter-alpha-trypsin inhibitor heavy chain 4)
- ZWILCH (zwilch kinetochore protein)
- CUL4B (cullin 4B)
- EGLN1 (egl-9 family hypoxia inducible factor 1)
- PKIG (cAMP-dependent protein kinase inhibitor gamma)
- HBB (hemoglobin subunit beta)
- IL6ST (interleukin 6 cytokine family signal transducer)
- CLOCK (clock circadian regulator)
- ELK4 (ETS transcription factor ELK4)
- PTGES (prostaglandin E synthase)
- PPP2R5B (protein phosphatase 2 regulatory subunit B'beta)
- IGHM (immunoglobulin heavy constant mu)

Down-regulated or lower (27):
- APBA1 (amyloid beta precursor protein binding family A member 1)
- AREG (amphiregulin)
- ARIH1 (ariadne RBR E3 ubiquitin protein ligase 1)
- BLMH (bleomycin hydrolase)
- BMP10 (bone morphogenetic protein 10)
- BMP7 (bone morphogenetic protein 7)
- C1orf35 (chromosome 1 open reading frame 35)
- CAPRIN2 (caprin family member 2)
- CDV3 (CDV3 homolog)
- CHI3L1 (chitinase 3 like 1)
- CLDN15 (claudin 15)
- CORO1A (coronin 1A)
- CPN2 (carboxypeptidase N subunit 2)
- CPSF7 (cleavage and polyadenylation specific factor 7)
- CYP51A1 (cytochrome P450 family 51 subfamily A member 1)
- DKK3 (dickkopf Wnt signaling pathway inhibitor 3)
- DMWD (DM1 locus, WD repeat containing)
- DPT (dermatopontin)
- EPOR (erythropoietin receptor)
- H2AC11 (H2A clustered histone 11)
- IGHM (immunoglobulin heavy constant mu)
- LYRM1 (LYR motif containing 1)
- NPRL3 (NPR3 like, GATOR1 complex subunit)
- RADX (RPA1 related single stranded DNA binding protein, X-linked)
- SLC14A2 (solute carrier family 14 member 2)
- SOS2 (SOS Ras/Rho guanine nucleotide exchange factor 2)
- TERF2IP (TERF2 interacting protein)
